Organism: Homo sapiens
Source: Harmonizome dataset CM4AI KOLF21J CRISPRi Gene Perturbation Atlas
Set type: gene perturbation
Association: gene-gene perturbation associations by differential expression of gene A following perturbation of gene B
Measurement: gene expression by RNA-seq

Increased expression (257):
PRR4, SQOR, MMP12, BTNL9, TOPAZ1, ZNF556, RTN4RL1, HIPK4, APOBEC3H, PDE6A, CPLX1, VTCN1, TRIM60, PRRX1, FYB2, IQCN, SHCBP1L, ODAPH, EFCAB9, LAMB3, DNAAF8, DDN, C8orf48, SOX18, AIFM3,
UCP1, PON1, UCN, FGD2, SLC26A4, KNG1, ENTHD1, CABP4, SCGB3A1, ADIPOQ, PRSS41, CELA3B, PDYN, ASB10, TUBB1, GNG13, TTC36, LGALS2, TMC3, CYP7A1, NMUR2, SLC22A7, OTOL1, TPH1, YY2,
CLEC5A, CRH, C19orf67, GIMAP4, PTGFR, SFTPB, PCDH8, EDDM3A, MOGAT3, KIAA2012, PSCA, NR2F2, LOC124909439, RHCG, PDC, OR6F1, HR, SAG, OR51M1, TAF1L, CSAG1, SOAT2, ASZ1, HBG2, CLDN16,
OPRM1, COXFA4L2, EPCIP, H2BW2, CFAP157, SMIM40, CCDC9B, H3-5, IRAG2, PCDHGA9, ROPN1B, SAMD15, PTH, MTNR1B, DNMT3L, SPDYE6, CYP26C1, FPR2, TAS2R5, NTRK1, CFHR3, XPNPEP2, ENPP3, PTPRH, CHRD,
GOLGA7B, MPPED1, PGLYRP1, CLDN22, CDKN2A, S100P, CCR9, GLP2R, KLRF1, TLR8, IL5, SELPLG, CD22, CLEC4G, FNDC1, SLC17A8, A3GALT2, THTPA, B4GALNT2, NGB, CLEC7A, CTSS, KRT13, CALML6, IER5L,
SLC6A20, CLEC1A, SLN, NTSR2, DNAJC22, GFI1B, CCL27, MUC13, VWA7, SULT2A1, PRM1, BPIFB1, IL21R, FAM209A, SIAH3, KLK15, FAM135B, TNR, HSD17B13, EFCAB3, CHRNA6, ITGB7, RNF112, IGIP, SLITRK6,
GAS2L2, PSMA8, ALLC, GPD1, TSSK1B, OR10G3, LOXL4, ART4, NPY2R, GCSAML, ETV3L, HEPACAM, NNMT, ZNF831, TRPM5, CFP, ZC3H12D, PSORS1C1, FKBP1C, GOLGA8O, SLITRK1, PRG2, FAIM2, MLC1, GOLGA8J,
LAMB4, LMO1, NPY1R, TMEM183A, E2F4, SPOCD1, TM2D2, CCDC186, ZNF534, ASTN1, S100A13, C1orf105, LRRFIP2, FNIP2, TSLIG1, SLC25A26, MYADM, HVCN1, EPHB2, CPSF7, UBR5, SFXN1, ZNF518B, INKA2, RCC1L,
ANXA5, GBE1, ZNF429, TMCC3, ZNF787, SLC38A1, MEMO1, NPIPB15, DUSP10, SAMD11, CALCA, RAPGEF2, TRAF3IP3, GABRR1, ALDH8A1, RDM1, TBXA2R, POLR2M, C8orf34, RHOJ, ZNF334, FRMD8, TENM2, UEVLD, TOR1A,
AKAP7, BMP2, VWCE, TBC1D32, LAT, EFNA3, UBE3D, C18orf54, MPC2, ZNF608, SGPP2, CXCL13, HEATR6, EDEM2, EDA, POLH, BRF2, DTX4, ACOT6, UCHL5, PGRMC2, ASAH2B, NEDD9, WDFY2, DEDD2,
LRRC4C, SEPTIN7, PRDM4, SLC41A1, ORC5, IL18, MARK3

Decreased expression (103):
CNTNAP1, SRL, SGCG, INCA1, NLRC3, NDRG1, AMIGO1, HGD, LRRC43, LILRB3, ASPG, MYO16, BTBD16, FOXP3, SP100, GCOM1, NPIPA7, BHMT, DEPP1, H3C13, ZNF195, USP6NL, UNG, RANBP17, LPL,
JADE1, MED13, DSC2, FAM178B, SCRG1, DDX47, ACTG2, DGAT2, ESR2, SACK1B, ERI2, BLVRB, NIN, RBM47, LRRC37A2, RNF8, RBBP6, PARVA, ALOX12, PDE6G, EIF1AD, CEP350, CDC16, RDH16, RTP1,
VPS33A, SH3BP5, FASTKD3, PDE3B, MAGOHB, TULP2, HEYL, RCN3, H3C7, DNMT3B, GPR162, KLHDC8A, MAP2K7, FLII, ATP5MC2, SLC22A1, IFT54, MX1, FNDC3A, ABHD5, MTARC1, EHBP1, MRPL14, ZNF397, USP38,
EFCAB13, FIBP, SDAD1, FKBP15, PLAT, NRG2, SLC14A1, CHD4, GLYR1, SFT2D2, RBM26, ACTN3, DYNC2I2, GARNL3, NAMPT, SOX13, ARPC5, SYT13, SNRNP200, MT1G, SERINC3, KCNIP2, PHLDB3, TMEM39B, MT1M,
MYORG, AMOT, ZNF564

Set: SOGA3
SOGA family member 3.  (NCBI Entrez Gene Database, 387104)
